Organism: Homo sapiens
Source: Enrichr library LINCS L1000 Chem Pert
Set type: genes differentially expressed after treatment with a drug or compound
Resource: https://clue.io/

Up-regulated or higher (68):
ADAR, IGF1R, ITGB6, HIP1R, ADCK2, MTMR7, CAPN10, NARS1, NRTN, CEP85, AKT1, ASIC2, B9D2, CDC14B, CAPRIN1, HBB, KAT8, CYP2R1, PPP1R14B, APMAP, ARID4B, CCR1, NRSN2, ALDH1A3, PID1,
XK, CD8B, BICD2, CAD, PPP4C, IQGAP1, NRP1, CNMD, HTR5A, CLEC16A, ARHGAP33, ARHGEF3, MEIS3P1, DLGAP2, CAPN1, IL17RC, GCAT, NBR1, ULK2, SKIC2, PPIL2, NOX4, APEH, ID4, TMEM230,
WSB1, HLA-DRA, ETAA1, BCAP29, CEP72, GPER1, PKP3, HLF, GPRASP3, H2BC8, ACAA2, IER3IP1, ENPP1, COPZ1, ITGB5, ATP5MJ, RAB14, CDKN2D

Down-regulated or lower (43):
- ANKRD36BP2 (ankyrin repeat domain 36B pseudogene 2)
- ANXA9 (annexin A9)
- APOC4 (apolipoprotein C4)
- ASGR1 (asialoglycoprotein receptor 1)
- ASIC1 (acid sensing ion channel subunit 1)
- ASIC3 (acid sensing ion channel subunit 3)
- ATOX1 (antioxidant 1 copper chaperone)
- ATRN (attractin)
- C6orf62 (chromosome 6 open reading frame 62)
- CASP3 (caspase 3)
- CDKN1A (cyclin dependent kinase inhibitor 1A)
- CETN3 (centrin 3)
- CNGA1 (cyclic nucleotide gated channel subunit alpha 1)
- COPB2 (coat protein complex I subunit beta 2)
- CPNE3 (copine 3)
- CR2 (complement C3d receptor 2)
- DNAJC7 (DnaJ heat shock protein family (Hsp40) member C7)
- DSN1 (DSN1 component of MIS12 kinetochore complex)
- EED (embryonic ectoderm development)
- EFCAB14 (EF-hand calcium binding domain 14)
- EML3 (EMAP like 3)
- ETNK2 (ethanolamine kinase 2)
- FBN1 (fibrillin 1)
- FKBP4 (FKBP prolyl isomerase 4)
- GOLPH3L (golgi phosphoprotein 3 like)
- HCG4 (HLA complex group 4)
- HNRNPL (heterogeneous nuclear ribonucleoprotein L)
- HRH4 (histamine receptor H4)
- ICA1 (islet cell autoantigen 1)
- KDM5A (lysine demethylase 5A)
- OPLAH (5-oxoprolinase, ATP-hydrolysing)
- PIK3R3 (phosphoinositide-3-kinase regulatory subunit 3)
- PLAAT1 (phospholipase A and acyltransferase 1)
- PLEKHM1 (pleckstrin homology and RUN domain containing M1)
- PSMG1 (proteasome assembly chaperone 1)
- RFX5 (regulatory factor X5)
- SCARB1 (scavenger receptor class B member 1)
- SHB (SH2 domain containing adaptor protein B)
- SMNDC1 (survival motor neuron domain containing 1)
- SRC (SRC proto-oncogene, non-receptor tyrosine kinase)
- TENT4A (terminal nucleotidyltransferase 4A)
- TPD52L2 (TPD52 like 2)
- UBE3B (ubiquitin protein ligase E3B)

Set: CPC014 VCAP 24H-BRD-K05104363-10.0
